Organism: Homo sapiens
Source: Enrichr library LINCS L1000 Chem Pert
Set type: genes differentially expressed after treatment with a drug or compound
Resource: https://clue.io/

Up-regulated or higher (115):
- HNRNPA3 (heterogeneous nuclear ribonucleoprotein A3)
- LOX (lysyl oxidase)
- ITIH4 (inter-alpha-trypsin inhibitor heavy chain 4)
- JUN (Jun proto-oncogene, AP-1 transcription factor subunit)
- NR3C1 (nuclear receptor subfamily 3 group C member 1)
- TAF9B (TATA-box binding protein associated factor 9b)
- MLEC (malectin)
- HUNK (hormonally up-regulated Neu-associated kinase)
- DOCK6 (dedicator of cytokinesis 6)
- PPP1R7 (protein phosphatase 1 regulatory subunit 7)
- DKFZP434A062 (uncharacterized LOC26102)
- ITGA10 (integrin subunit alpha 10)
- TOX4 (TOX high mobility group box family member 4)
- BAX (BCL2 associated X, apoptosis regulator)
- IL27RA (interleukin 27 receptor subunit alpha)
- WDR59 (WD repeat domain 59)
- TM4SF1 (transmembrane 4 L six family member 1)
- ASS1 (argininosuccinate synthase 1)
- PPFIBP2 (PPFIB scaffold protein 2)
- PARD3 (par-3 family cell polarity regulator)
- LIMCH1 (LIM and calponin homology domains 1)
- RIPOR1 (RHO family interacting cell polarization regulator 1)
- UCP3 (uncoupling protein 3)
- MARCHF1 (membrane associated ring-CH-type finger 1)
- KAZN (kazrin, periplakin interacting protein)
- MSX1 (msh homeobox 1)
- INPP5B (inositol polyphosphate-5-phosphatase B)
- CDC14A (cell division cycle 14A)
- PHC1 (polyhomeotic homolog 1)
- COPS7B (COP9 signalosome subunit 7B)
- PTMA (prothymosin alpha)
- PSG3 (pregnancy specific beta-1-glycoprotein 3)
- ITPKA (inositol-trisphosphate 3-kinase A)
- ANXA2P2 (annexin A2 pseudogene 2)
- ITSN1 (intersectin 1)
- NR2E3 (nuclear receptor subfamily 2 group E member 3)
- PRPSAP2 (phosphoribosyl pyrophosphate synthetase associated protein 2)
- KCNA3 (potassium voltage-gated channel subfamily A member 3)
- RTN3 (reticulon 3)
- IDH3G (isocitrate dehydrogenase (NAD(+)) 3 non-catalytic subunit gamma)
- PROM1 (prominin 1)
- PVALB (parvalbumin)
- PPIA (peptidylprolyl isomerase A)
- NR4A2 (nuclear receptor subfamily 4 group A member 2)
- ITGB4 (integrin subunit beta 4)
- HSPA1L (heat shock protein family A (Hsp70) member 1 like)
- IL22RA1 (interleukin 22 receptor subunit alpha 1)
- P2RY2 (purinergic receptor P2Y2)
- CPD (carboxypeptidase D)
- PRDM4 (PR/SET domain 4)
- PNLIPRP2 (pancreatic lipase related protein 2 (gene/pseudogene))
- SLC27A3 (solute carrier family 27 member 3)
- PRR16 (proline rich 16)
- ECPAS (Ecm29 proteasome adaptor and scaffold)
- ITPR1 (inositol 1,4,5-trisphosphate receptor type 1)
- IGF1R (insulin like growth factor 1 receptor)
- RGS9 (regulator of G protein signaling 9)
- NRIP3 (nuclear receptor interacting protein 3)
- NUDT2 (nudix hydrolase 2)
- KCTD7 (potassium channel tetramerization domain containing 7)
- ITGA2B (integrin subunit alpha 2b)
- CHL1 (cell adhesion molecule L1 like)
- TFAP2A (transcription factor AP-2 alpha)
- IQGAP1 (IQ motif containing GTPase activating protein 1)
- WASHC3 (WASH complex subunit 3)
- CDKL3 (cyclin dependent kinase like 3)
- TBC1D1 (TBC1 domain family member 1)
- HAVCR1 (hepatitis A virus cellular receptor 1)
- KCNQ2 (potassium voltage-gated channel subfamily Q member 2)
- LAMA1 (laminin subunit alpha 1)
- NOTCH2 (notch receptor 2)
- PRY (PTPN13 like Y-linked)
- IFI44L (interferon induced protein 44 like)
- NOS2 (nitric oxide synthase 2)
- TCP11L1 (t-complex 11 like 1)
- ID4 (inhibitor of DNA binding 4)
- IER3IP1 (immediate early response 3 interacting protein 1)
- IGHM (immunoglobulin heavy constant mu)
- COLQ (collagen like tail subunit of asymmetric acetylcholinesterase)
- DNMT1 (DNA methyltransferase 1)
- PLXNB2 (plexin B2)
- NR4A3 (nuclear receptor subfamily 4 group A member 3)
- DTNA (dystrobrevin alpha)
- AAK1 (AP2 associated kinase 1)
- COL4A3 (collagen type IV alpha 3 chain)
- NPL (N-acetylneuraminate pyruvate lyase)
- TMEM156 (transmembrane protein 156)
- RENBP (renin binding protein)
- TM9SF1 (transmembrane 9 superfamily member 1)
- GART (phosphoribosylglycinamide formyltransferase, phosphoribosylglycinamide synthetase, phosphoribosylaminoimidazole synthetase)
- NOX4 (NADPH oxidase 4)
- GJB3 (gap junction protein beta 3)
- COCH (cochlin)
- IFNGR1 (interferon gamma receptor 1)
- KCNMA1 (potassium calcium-activated channel subfamily M alpha 1)
- INO80B (INO80 complex subunit B)
- PATJ (PATJ crumbs cell polarity complex component)
- PRAMEF11 (PRAME family member 11)
- TCF3 (transcription factor 3)
- IGFALS (insulin like growth factor binding protein acid labile subunit)
- ZKSCAN4 (zinc finger with KRAB and SCAN domains 4)
- XK (X-linked Kx blood group antigen, Kell and VPS13A binding protein)
- ATP6V0A1 (ATPase H+ transporting V0 subunit a1)
- DTX2 (deltex E3 ubiquitin ligase 2)
- GRK6 (G protein-coupled receptor kinase 6)
- WSB1 (WD repeat and SOCS box containing 1)
- KAT7 (lysine acetyltransferase 7)
- PLPBP (pyridoxal phosphate binding protein)
- HUS1 (HUS1 checkpoint clamp component)
- TGM2 (transglutaminase 2)
- LHCGR (luteinizing hormone/choriogonadotropin receptor)
- ARG1 (arginase 1)
- IFNW1 (interferon omega 1)
- PDK3 (pyruvate dehydrogenase kinase 3)
- NABP2 (nucleic acid binding protein 2)

Down-regulated or lower (220):
ABCA5 ABCA6 ABCF1 ACO2 ADH7 AFM AGRP AHNAK AICDA AKR1C1 ALX3 AMACR AMDHD2 ANGPTL2 ANKRA2 ANKRD55 ANO2 AP1M2 AP3S2 APBB2 APOM AQP1 AQP4 ARHGAP25 ARHGAP35
ARID3B ARID5B ARPC2 ART1 ASB1 ASGR2 ASIC2 ASMT ATG9A ATP5MG ATP6V0A2 ATPAF2 ATRX ATXN7L1 AURKA B3GALT1 BABAM2 BAD BASP1 BBS4 BCAN BCR BHLHE40 BLZF1 BMP7
BNIP3L BRCA2 BTG3 BTK BTRC BUB1 C11orf71 CA4 CACNB1 CALU CAMK1G CARMIL1 CASP10 CASP3 CAT CBX3 CCHCR1 CCL5 CCN2 CCND3 CCNF CCNT2 CCR9 CCT8 CD163
CD6 CD84 CD86 CDC42BPA CDH15 CDKL5 CENPM CEP135 CEP83 CHD7 CHI3L1 CHIC2 CHKA CLDN7 CNTNAP1 COL9A2 COPS3 COPS7A CRB1 CREB3L1 CRYZL1 CSH1 CTF1 CTRL CXCR4
CYLD CYP27B1 CYP3A43 DAXX DCAF8 DDX3X DEPDC1 DEPDC5 DHRS2 DMAC2L DNAJA3 DNAL4 DNASE1L1 DOC2B DPYSL3 DSN1 EDNRB EED EGFR EHMT1 EIF4E2 ELAC1 EMC7 ERAP1 EXOC3
FAM149A FAM149B1 FBXL6 FBXO38 FBXO9 FDFT1 FERMT2 FGFR2 FKBP4 FLNB FLOT1 FOXA2 FOXC2 FOXG1 FOXO1 FOXP3 FTCD FUCA1 FXYD5 GAS2 GATA3 GINS3 GJB1 GNA12 GOLGA7
GOSR1 GOSR2 GPR135 GPR37 HADHB HBS1L HCG4 HCG4B HDAC6 HEBP1 HKDC1 HLA-E HLF HLTF HNRNPH2 HOXA11 HROB HSF1 HSPH1 ICAM1 IFNA2 IGHM IL6 JPT2 KAT6A
KHDC4 KIF14 KLHL21 LDLRAD4 LIPA LPGAT1 LRP10 LYRM1 MAPKAPK2 MELK MTERF3 MVB12B NMT1 NNT NOSIP NUP62 P4HTM PCM1 PHGDH PHKB PLAAT1 PLCB3 PPAT PPIL2 PRPF31
PTK2B RAC2 RAD51C RHOV RPN1 RXYLT1 SESN1 SH3BP5 SKIC2 SLC25A14 SLC35A1 SMNDC1 SORBS3 SQOR STAT3 STAT5B TMCO1 WASHC5 YJU2 ZNF586

Gene list: CPC014 PC3 6H-s1205-10.0
